Gene list: tanespimycin-381
Species: Homo sapiens
Database: Harmonizome dataset CMAP Signatures of Differentially Expressed Genes for Small Molecules
Set type: small molecule perturbation
Association: gene-small molecule associations by differential expression of gene following small molecule perturbation
Measurement: gene expression by microarray

Increased expression (99):
- ABHD3 (abhydrolase domain containing 3, phospholipase)
- ADISSP (adipose secreted signaling protein)
- APOA1 (apolipoprotein A1)
- ARHGAP19 (Rho GTPase activating protein 19)
- ASCL1 (achaete-scute family bHLH transcription factor 1)
- ATG12 (autophagy related 12)
- AXIN1 (axin 1)
- BRAP (BRCA1 associated protein)
- BRF2 (BRF2 general transcription factor IIIB subunit)
- BTN2A1 (butyrophilin subfamily 2 member A1)
- CACNA1I (calcium voltage-gated channel subunit alpha1 I)
- CACYBP (calcyclin binding protein)
- CHORDC1 (cysteine and histidine rich domain containing 1)
- COMMD9 (COMM domain containing 9)
- CYP26A1 (cytochrome P450 family 26 subfamily A member 1)
- DHPS (deoxyhypusine synthase)
- DLEC1 (DLEC1 cilia and flagella associated protein)
- DNAJB1 (DnaJ heat shock protein family (Hsp40) member B1)
- DNAJB4 (DnaJ heat shock protein family (Hsp40) member B4)
- DNAJC3 (DnaJ heat shock protein family (Hsp40) member C3)
- DRC4 (dynein regulatory complex subunit 4)
- EFNB3 (ephrin B3)
- EIF2AK3 (eukaryotic translation initiation factor 2 alpha kinase 3)
- ENOX2 (ecto-NOX disulfide-thiol exchanger 2)
- ESR1 (estrogen receptor 1)
- FANCF (FA complementation group F)
- FASTK (Fas activated serine/threonine kinase)
- FLJ42627 (uncharacterized LOC645644)
- FN1 (fibronectin 1)
- FNDC3A (fibronectin type III domain containing 3A)
- FOLR2 (folate receptor beta)
- GABPB1 (GA binding protein transcription factor subunit beta 1)
- GDF11 (growth differentiation factor 11)
- GLRX (glutaredoxin)
- GOSR2 (golgi SNAP receptor complex member 2)
- GPC1 (glypican 1)
- H3C8 (H3 clustered histone 8)
- HERPUD1 (homocysteine inducible ER protein with ubiquitin like domain 1)
- HLA-G (major histocompatibility complex, class I, G)
- HMGA1 (high mobility group AT-hook 1)
- HPS1 (HPS1 biogenesis of lysosomal organelles complex 3 subunit 1)
- HSP90B1 (heat shock protein 90 beta family member 1)
- HSPA13 (heat shock protein family A (Hsp70) member 13)
- HSPA1A (heat shock protein family A (Hsp70) member 1A)
- HSPA4L (heat shock protein family A (Hsp70) member 4 like)
- HSPA5 (heat shock protein family A (Hsp70) member 5)
- HSPA6 (heat shock protein family A (Hsp70) member 6)
- HSPH1 (heat shock protein family H (Hsp110) member 1)
- HUS1 (HUS1 checkpoint clamp component)
- IL15RA (interleukin 15 receptor subunit alpha)
- JPT2 (Jupiter microtubule associated homolog 2)
- L1CAM (L1 cell adhesion molecule)
- LARP4B (La ribonucleoprotein 4B)
- LMBR1L (limb development membrane protein 1 like)
- LRP5 (LDL receptor related protein 5)
- MAFF (MAF bZIP transcription factor F)
- MAGOHB (mago homolog B, exon junction complex subunit)
- MAPK8 (mitogen-activated protein kinase 8)
- MBNL2 (muscleblind like splicing regulator 2)
- MED13L (mediator complex subunit 13L)
- MVK (mevalonate kinase)
- NADK (NAD kinase)
- NAGPA (N-acetylglucosamine-1-phosphodiester alpha-N-acetylglucosaminidase)
- NOL6 (nucleolar protein 6)
- NUP58 (nucleoporin 58)
- OGFRL1 (opioid growth factor receptor like 1)
- OSBP (oxysterol binding protein)
- PCYT1A (phosphate cytidylyltransferase 1A, choline)
- PEX14 (peroxisomal biogenesis factor 14)
- PRDM14 (PR/SET domain 14)
- PRRC2B (proline rich coiled-coil 2B)
- PRRG4 (proline rich and Gla domain 4)
- PSPH (phosphoserine phosphatase)
- RAB3D (RAB3D, member RAS oncogene family)
- RAI14 (retinoic acid induced 14)
- RGS2 (regulator of G protein signaling 2)
- RPS2 (ribosomal protein S2)
- RRP12 (ribosomal RNA processing 12 homolog)
- SASH1 (SAM and SH3 domain containing 1)
- SBNO2 (strawberry notch homolog 2)
- SERPINH1 (serpin family H member 1)
- SIRT3 (sirtuin 3)
- SLC13A3 (solute carrier family 13 member 3)
- SLC23A2 (solute carrier family 23 member 2)
- SLC33A1 (solute carrier family 33 member 1)
- SLC7A11 (solute carrier family 7 member 11)
- SNX10 (sorting nexin 10)
- SPRY2 (sprouty RTK signaling antagonist 2)
- STX3 (syntaxin 3)
- TMED7 (transmembrane p24 trafficking protein 7)
- TMEM187 (transmembrane protein 187)
- TMEM70 (transmembrane protein 70)
- TOB2 (transducer of ERBB2, 2)
- TSPYL2 (TSPY like 2)
- TUBGCP3 (tubulin gamma complex component 3)
- TXNRD2 (thioredoxin reductase 2)
- VIPR1 (vasoactive intestinal peptide receptor 1)
- VPS33B (VPS33B late endosome and lysosome associated)
- ZNF75D (zinc finger protein 75D)

Decreased expression (99):
- ACTR3B (actin related protein 3B)
- ADGRE1 (adhesion G protein-coupled receptor E1)
- ADRA2B (adrenoceptor alpha 2B)
- AMN (amnion associated transmembrane protein)
- ATP6V1G2 (ATPase H+ transporting V1 subunit G2)
- B3GALT5 (beta-1,3-galactosyltransferase 5)
- B3GNT4 (UDP-GlcNAc:betaGal beta-1,3-N-acetylglucosaminyltransferase 4)
- CAMKV (CaM kinase like vesicle associated)
- CBL (Cbl proto-oncogene)
- CD300C (CD300c molecule)
- CD5 (CD5 molecule)
- CIAO3 (cytosolic iron-sulfur assembly component 3)
- CIDEB (cell death inducing DFFA like effector b)
- CLCN2 (chloride voltage-gated channel 2)
- CORO2A (coronin 2A)
- CRYAB (crystallin alpha B)
- DAGLA (diacylglycerol lipase alpha)
- DLK1 (delta like non-canonical Notch ligand 1)
- DOC2A (double C2 domain alpha)
- DRP2 (dystrophin related protein 2)
- DUSP13B (dual specificity phosphatase 13B)
- EPN3 (epsin 3)
- ERMP1 (endoplasmic reticulum metallopeptidase 1)
- FASTKD5 (FASTK mitochondrial RNA regulator 5)
- FGF4 (fibroblast growth factor 4)
- FZD4 (frizzled class receptor 4)
- GAGE3
- GJB1 (gap junction protein beta 1)
- GPR35 (G protein-coupled receptor 35)
- GPR87 (G protein-coupled receptor 87)
- GPRASP3 (G protein-coupled receptor associated sorting protein family member 3)
- GUCY1A1 (guanylate cyclase 1 soluble subunit alpha 1)
- H2AC18 (H2A clustered histone 18)
- H3C12 (H3 clustered histone 12)
- HAO1 (hydroxyacid oxidase 1)
- HCG9 (HLA complex group 9)
- HOXB1 (homeobox B1)
- HROB (homologous recombination factor with OB-fold)
- IER2 (immediate early response 2)
- IFIT2 (interferon induced protein with tetratricopeptide repeats 2)
- IL10RA (interleukin 10 receptor subunit alpha)
- ITGA5 (integrin subunit alpha 5)
- KBTBD4 (kelch repeat and BTB domain containing 4)
- KCNH4 (potassium voltage-gated channel subfamily H member 4)
- KIR2DL3 (killer cell immunoglobulin like receptor, two Ig domains and long cytoplasmic tail 3)
- KLHL3 (kelch like family member 3)
- LEMD3 (LEM domain containing 3)
- LOC100286895 (cell division cycle 27 homolog pseudogene)
- LRFN4 (leucine rich repeat and fibronectin type III domain containing 4)
- LRP2 (LDL receptor related protein 2)
- MAGEB2 (MAGE family member B2)
- MTERF4 (mitochondrial transcription termination factor 4)
- MYC (MYC proto-oncogene, bHLH transcription factor)
- MYOM1 (myomesin 1)
- NCS1 (neuronal calcium sensor 1)
- NLRP2 (NLR family pyrin domain containing 2)
- NPR3 (natriuretic peptide receptor 3)
- NPY6RP (neuropeptide Y receptor Y6, pseudogene)
- OLFML2A (olfactomedin like 2A)
- OR12D3 (olfactory receptor family 12 subfamily D member 3)
- OR52A1 (olfactory receptor family 52 subfamily A member 1)
- OTOR (otoraplin)
- PC (pyruvate carboxylase)
- PHOX2B (paired like homeobox 2B)
- PIGR (polymeric immunoglobulin receptor)
- PLD3 (phospholipase D family member 3)
- PMEPA1 (prostate transmembrane protein, androgen induced 1)
- PON3 (paraoxonase 3)
- PRKG2 (protein kinase cGMP-dependent 2)
- PRO2012
- PROZ (protein Z, vitamin K dependent plasma glycoprotein)
- PRRG3 (proline rich and Gla domain 3)
- PRY (PTPN13 like Y-linked)
- PSG5 (pregnancy specific beta-1-glycoprotein 5)
- PZP (PZP alpha-2-macroglobulin like)
- RGP1 (RGP1 partner of RAB6A GEF complex)
- RTL10 (retrotransposon Gag like 10)
- SCIN (scinderin)
- SH2D3C (SH2 domain containing 3C)
- SHFL (shiftless antiviral inhibitor of ribosomal frameshifting)
- SLC46A3 (solute carrier family 46 member 3)
- SLCO2A1 (solute carrier organic anion transporter family member 2A1)
- SLIT2 (slit guidance ligand 2)
- SOX21 (SRY-box transcription factor 21)
- SSTR4 (somatostatin receptor 4)
- STARD8 (StAR related lipid transfer domain containing 8)
- STMN4 (stathmin 4)
- SUSD4 (sushi domain containing 4)
- TCP10L (t-complex 10 like)
- TLR5 (toll like receptor 5)
- TMPRSS5 (transmembrane serine protease 5)
- TNN (tenascin N)
- TREML2 (triggering receptor expressed on myeloid cells like 2)
- TRPV5 (transient receptor potential cation channel subfamily V member 5)
- TSNAXIP1 (translin associated factor X interacting protein 1)
- TUT7 (terminal uridylyl transferase 7)
- VGF (VGF nerve growth factor inducible)
- VSIG4 (V-set and immunoglobulin domain containing 4)
- ZNF197 (zinc finger protein 197)
